# hinokitiol

Organism: Homo sapiens
Source: Harmonizome dataset LINCS L1000 CMAP Chemical Perturbation Consensus Signatures
Set type: small molecule perturbation
Association: gene-small molecule associations by differential expression of gene following small molecule perturbation
Measurement: gene expression by L1000 assay

Increased expression (1):
- ALDOC (aldolase, fructose-bisphosphate C)
